Gene list: sirolimus rattus norvegicus gpl1355 gse19366 chdir
Species: Rattus norvegicus
Database: Enrichr library Drug Perturbations from GEO 2014
Study: GSE19366
Set type: genes differentially expressed after treatment with a drug or compound
Resource: http://www.ncbi.nlm.nih.gov/geo/

Up-regulated or higher (307):
Arhgdia, Pth1r, Iqsec1, LOC100360491, Cyp4f1, Cotl1, Rhob, Thnsl2, Ano6, Nckap1, Smagp, Eef2, Cpq, Rps6, Fmo4, Rbm3, Rpl41, Mgp, Rps10, Msn, Clic4, Furin, Hint2, Rab29, Tfrc,
Jund, Tax1bp1, Apmap, Rps27a, Ogn, Acss1, Sat1, Tnfrsf21, Eif3m, Nop53, Pdcd6ip, Pttg1ip, Ndufs5, Apom, Dhrs7, Tmem150a, LOC100365899, Dcxr, Tbca, Sdha, Gsta4, Ndufa1, Hnrnpk, Cat, Col4a1,
Skp1, Ctdsp1, Lrpap1, Ezr, Ube2n, Bphl, Rpl7a, Tmem252, Vill, Eif3f, Rps18l5, Ddx17, Gtpbp4, Grtp1, Cryz, Ephx2, Man2b1, Cox8a, Rps5, Fam168b, Slc34a1, Cryl1, Rps29, Cryab, Atp6v0a4,
Mpst, Miox, Calml4, Myh9, Rpl26, Cndp1, Fus, Bri3, Igfbp3, Spns2, Slc37a4, Rpl24, Igfbp7, Nuak2, Tf, Pgk1, Rpl37a-ps12, Rps15, Atrnl1, Slc7a12, Sparc, Wnk1, Xpnpep1, Pebp1, Tmt1b,
Aplp2, Cyp2c23, Mpc1, Slco1a8, Ubl5, Atp5mc2, Bnc2, Coq9, Ccnd1, H3f3b, Atp5mg, Tmsb4x, Xylb, Hspa8, Gcsh, Rpl28, Sec31a, Mt2, Tmem37, Atp5me, Sv2b, Slc25a23, Rpl21, LOC100912727, Eif1,
Nedd4, Rps11, Tbc1d1, Hsd11b1, Gamt, Rpl18a, Glud1, Acsm2, Hnf4a, Znrf2, Cd164, Bnip3l, Sptan1, Syne2, LOC100363838, Plau, Iscu, Fth1, Lrp2, Smim24, Rpl22, Atp11a, LOC103690178, Sesn2, Rpl19,
Prep, Sult1c2a, Gdi1, Ndufa6, Nherf1, Errfi1, Ggct, Dnase1, Pfdn5, Mlf2, Adgrg1, Etnk1, Gpc4, Slc26a1, Scamp3, Sdc4, Cubn, Rpl3, Rpl23a, Calm1, Rps15a, Rpl34, Igfbp5, Prom1, Polr2m,
Aldh2, Rpl30, Actg1, Add3, Upb1, Cd24, Edf1, Cp, Agmat, Cluh, Slc11a2, Rpl4, Rps17, Aco1, Bckdhb, Ecrg4, Cx3cl1, Srpra, Slco1a6, Naca, Cyp2d2, Dbi, Rpl18, Egf, Gcnt2,
Picalm, Slc13a3, Crim1, Iah1, Esm1, Eef1a1l1, Agxt2, Eif3e, Pdha1, Podxl, Col4a2, Tomm6, Nid1, Oplah, Cmpk1, Slc6a20b, Lamp1, Aadat, Ethe1, Hmgn2, Fau, Eif3h, Fat1, Ddt, Stard10,
Slc12a3, Adipor1, Hadh, Fmo1, Ndfip1, Cxcl12, Phyh, Espn, SPINK3, Spink1, Perp, Mpp1, Rpl23, Rpl37, Dync1h1, Ndufs2, Slc12a1, Dab2, Rpl13a, Arl2bp, Lrp10, Cox4i1, Pfn1, Cyb5a, Ddx19a, Igfbp4,
Rps14, Rps8, Sdhd, Susd2, RT1-CE12, Tubb4b, Stmp1, Prlr, Rpl31, Defb1, Fam111a, Ctsh, Ywhae, Rps27, Ly6i, Nr2f2, Odc1, Atp1b1, Ak4, Rpl5, Klf9, Rpl35, Hnrnpl, Lbh, Tns1,
Nfs1, Rhoa, Mt1a, LOC100365443, Txndc17, Myl12b, Ttc36, Nedd8, Pcbp2, Nop10, Rps7, Tm9sf2, Fam151a, Clptm1l, Cst3, Plvap, Rps20, Slc22a2, Rps16, Ccn2, Hrg, Sult1c2al1, Cfl1, Sumo3, Rps12,
Rpl17, Rpl36a, Cox6b1, Grina, Abhd14b, Rps13
